Organism: Homo sapiens
Source: Harmonizome dataset Tahoe Therapeutics Tahoe 100M Perturbation Atlas
Set type: drug perturbation
Association: gene-drug perturbation associations by differential expression of gene following drug perturbation
Measurement: gene expression by RNA-seq

Increased expression (100):
HSP90B1, HSPA5, PDE10A, SUCO, HNRNPA2B1, PRRC2C, USP9X, UBR5, B4GALT5, LUC7L3, NAMPT, OGA, GOLGA4, PTMA, WAC, SETD5, HELZ, HDLBP, CANX, CCNY, WDR43, TFG, ACTN4, EGFR, FHIP1A,
CERT1, DNAJC5, CTBP2, CSNK2A2, CTNNA1, DSCAM, ADAM10, RYBP, VEGFA, KMT2E, GLG1, MED13, CAMTA1, USP3, EGLN1, CELF1, ATP11A, RBPJ, DEK, HSPD1, SSBP2, NALF1, NBEAL1, PICALM, ZRANB2,
RPL4, HMGCS1, SET, DSTN, PTK2, IFIT2, TSC22D2, SBF2, MAP4, ZNF148, SPTBN1, PKN2, FAM168A, TRA2A, ANKRD17, DPM1, YWHAZ, GSK3B, TRIO, SEC63, GNAI3, KANSL1, BBX, TBL1XR1, NCKAP1,
GPBP1, PNISR, XPO1, ITCH, BAIAP2L1, MARK3, TM9SF2, APP, TMEM65, ZFC3H1, OLA1, STK24, COPA, HDAC8, TTC3, PDS5A, WDR45B, GARS1, EGLN3, PDPK1, NDRG1, AFF1, UBE2E2, MDM2, NBAS

Decreased expression (100):
- GAPDH (glyceraldehyde-3-phosphate dehydrogenase)
- CD55 (CD55 molecule (Cromer blood group))
- S100A9 (S100 calcium binding protein A9)
- PDE4D (phosphodiesterase 4D)
- AKAP12 (A-kinase anchoring protein 12)
- SEMA3C (semaphorin 3C)
- LMO7 (LIM domain 7)
- PITPNC1 (phosphatidylinositol transfer protein cytoplasmic 1)
- FN1 (fibronectin 1)
- MUC16 (mucin 16, cell surface associated)
- TMSB10 (thymosin beta 10)
- ASPH (aspartate beta-hydroxylase)
- CEACAM5 (CEA cell adhesion molecule 5)
- EFNA5 (ephrin A5)
- ABHD17C (abhydrolase domain containing 17C, depalmitoylase)
- EXT1 (exostosin glycosyltransferase 1)
- HSP90AA1 (heat shock protein 90 alpha family class A member 1)
- TPM4 (tropomyosin 4)
- FTH1 (ferritin heavy chain 1)
- SERPINE1 (serpin family E member 1)
- CLIP1 (CAP-Gly domain containing linker protein 1)
- FTL (ferritin light chain)
- STAT6 (signal transducer and activator of transcription 6)
- CAPN2 (calpain 2)
- VIM (vimentin)
- SEC31A (SEC31 homolog A, COPII component)
- PRKCSH (PRKCSH beta subunit of glucosidase II)
- SIPA1L1 (signal induced proliferation associated 1 like 1)
- ZMYND8 (zinc finger MYND-type containing 8)
- IGFBP3 (insulin like growth factor binding protein 3)
- PRKCA (protein kinase C alpha)
- RAB10 (RAB10, member RAS oncogene family)
- TM4SF1 (transmembrane 4 L six family member 1)
- ATOSA (atos homolog A)
- SMURF1 (SMAD specific E3 ubiquitin protein ligase 1)
- RABGEF1 (RAB guanine nucleotide exchange factor 1)
- RBM47 (RNA binding motif protein 47)
- DOCK4 (dedicator of cytokinesis 4)
- RNF213 (ring finger protein 213)
- THBS1 (thrombospondin 1)
- BACE2 (beta-secretase 2)
- HERC4 (HECT and RLD domain containing E3 ubiquitin protein ligase 4)
- RPLP0 (ribosomal protein lateral stalk subunit P0)
- KCNK1 (potassium two pore domain channel subfamily K member 1)
- JMJD1C (jumonji domain containing 1C)
- RPS25 (ribosomal protein S25)
- KATNBL1 (katanin regulatory subunit B1 like 1)
- LAMC2 (laminin subunit gamma 2)
- RAI14 (retinoic acid induced 14)
- MAML3 (mastermind like transcriptional coactivator 3)
- PLCB1 (phospholipase C beta 1)
- S100A6 (S100 calcium binding protein A6)
- TSHZ2 (teashirt zinc finger homeobox 2)
- INPP4B (inositol polyphosphate-4-phosphatase type II B)
- CYP1B1 (cytochrome P450 family 1 subfamily B member 1)
- KYNU (kynureninase)
- MAPK6 (mitogen-activated protein kinase 6)
- RPL35A (ribosomal protein L35a)
- NABP1 (nucleic acid binding protein 1)
- PLOD2 (procollagen-lysine,2-oxoglutarate 5-dioxygenase 2)
- AGO2 (argonaute RISC catalytic component 2)
- SLC7A2 (solute carrier family 7 member 2)
- CDH11 (cadherin 11)
- BRAF (B-Raf proto-oncogene, serine/threonine kinase)
- BZW1 (basic leucine zipper and W2 domains 1)
- RPS14 (ribosomal protein S14)
- ADNP (activity dependent neuroprotector homeobox)
- IMMP2L (inner mitochondrial membrane peptidase subunit 2)
- PARP14 (poly(ADP-ribose) polymerase family member 14)
- NT5C2 (5'-nucleotidase, cytosolic II)
- MYCBP2 (MYC binding protein 2)
- SOX4 (SRY-box transcription factor 4)
- CPEB4 (cytoplasmic polyadenylation element binding protein 4)
- GNAS (GNAS complex locus)
- LRRFIP1 (LRR binding FLII interacting protein 1)
- PDIA3 (protein disulfide isomerase family A member 3)
- SEPTIN10 (septin 10)
- TRIM33 (tripartite motif containing 33)
- RHOA (ras homolog family member A)
- BRIP1 (BRCA1 interacting DNA helicase 1)
- STC1 (stanniocalcin 1)
- RPS24 (ribosomal protein S24)
- RPS8 (ribosomal protein S8)
- HLA-B (major histocompatibility complex, class I, B)
- MBD5 (methyl-CpG binding domain protein 5)
- MACF1 (microtubule actin crosslinking factor 1)
- EGR1 (early growth response 1)
- SLC38A2 (solute carrier family 38 member 2)
- RICTOR (RPTOR independent companion of MTOR complex 2)
- EXOC6B (exocyst complex component 6B)
- RCOR1 (REST corepressor 1)
- RPS16 (ribosomal protein S16)
- ADAM9 (ADAM metallopeptidase domain 9)
- MAML2 (mastermind like transcriptional coactivator 2)
- SERPINE2 (serpin family E member 2)
- GULP1 (GULP PTB domain containing engulfment adaptor 1)
- LRMDA (leucine rich melanocyte differentiation associated)
- ABCA1 (ATP binding cassette subfamily A member 1)
- SNX14 (sorting nexin 14)
- F3 (coagulation factor III, tissue factor)

Gene set: Rimonabant (Hydrochloride)_NCI-H2122
Rimonabant (Hydrochloride) perturbation in NCI-H2122 cell line (Tahoe Therapeutics)
